Gene set: LJP009 MCF7 24H-dabrafenib-0.37
Species: Homo sapiens
Database: Enrichr library LINCS L1000 Chem Pert
Set type: genes differentially expressed after treatment with a drug or compound
Resource: https://clue.io/

Up-regulated or higher (49):
- ADGRG2 (adhesion G protein-coupled receptor G2)
- AKR1B1 (aldo-keto reductase family 1 member B)
- ALDOA (aldolase, fructose-bisphosphate A)
- ANPEP (alanyl aminopeptidase, membrane)
- ANXA1 (annexin A1)
- APOD (apolipoprotein D)
- C6orf62 (chromosome 6 open reading frame 62)
- CCL20 (C-C motif chemokine ligand 20)
- CD24 (CD24 molecule)
- CRYAB (crystallin alpha B)
- CXCL1 (C-X-C motif chemokine ligand 1)
- CXCL14 (C-X-C motif chemokine ligand 14)
- DDIT4 (DNA damage inducible transcript 4)
- DUSP4 (dual specificity phosphatase 4)
- FOLR1 (folate receptor alpha)
- FOSL1 (FOS like 1, AP-1 transcription factor subunit)
- G0S2 (G0/G1 switch 2)
- GPX3 (glutathione peroxidase 3)
- GSTM3 (glutathione S-transferase mu 3)
- HOMER2 (homer scaffold protein 2)
- IFITM1 (interferon induced transmembrane protein 1)
- IL1R2 (interleukin 1 receptor type 2)
- KCNJ16 (potassium inwardly rectifying channel subfamily J member 16)
- KLK6 (kallikrein related peptidase 6)
- KRT14 (keratin 14)
- KRT17 (keratin 17)
- KRT5 (keratin 5)
- LCN2 (lipocalin 2)
- LGALS1 (galectin 1)
- LOC100505650
- MAL (mal, T cell differentiation protein (MAL blood group))
- MARCKSL1 (MARCKS like 1)
- MMP7 (matrix metallopeptidase 7)
- NNMT (nicotinamide N-methyltransferase)
- PDGFD (platelet derived growth factor D)
- PSAT1 (phosphoserine aminotransferase 1)
- RAD51C (RAD51 paralog C)
- RNASET2 (ribonuclease T2)
- S100A2 (S100 calcium binding protein A2)
- S100B (S100 calcium binding protein B)
- SFN (stratifin)
- SLC1A4 (solute carrier family 1 member 4)
- SLC26A2 (solute carrier family 26 member 2)
- SLPI (secretory leukocyte peptidase inhibitor)
- TCN1 (transcobalamin 1)
- TFAP2A (transcription factor AP-2 alpha)
- TGFBR2 (transforming growth factor beta receptor 2)
- TM4SF1 (transmembrane 4 L six family member 1)
- ZNF91 (zinc finger protein 91)

Down-regulated or lower (37):
ACTG2, ATP2B4, BCHE, C7, CCND2, CDH1, CEACAM6, CRELD2, CSRP2, DACT1, FBP1, FOXF1, GATA6, GLI2, HEBP1, HSD17B2, HSD17B6, MAF, MTSS1, PBX3, PDGFRA, PDZRN3, POU2AF1, PRR15L, PXDN,
REEP1, RUNX1T1, SELENOW, SERPINA1, SFTPA2, SFTPB, SLC1A1, SPINK1, SRD5A1, TMEM176B, TMT1A, TOX3
